# Palmatine-Chloride

Organism: Homo sapiens
Source: Enrichr library LINCS L1000 Chem Pert Consensus Sigs
Set type: genes differentially expressed after treatment with a drug or compound
Resource: https://maayanlab.cloud/sigcom-lincs/#/Download

Up-regulated or higher (241):
POLD2, PTPRF, GPC1, MVP, TYMP, SLPI, ARNT2, NUDC, MB, NRGN, CLASRP, TSPO, MIF, SLC2A10, HBB, CRABP2, CD151, COASY, TPSB2, FZD2, MMP10, AZGP1, LBP, MAP2K2, LTBP3,
BIN1, INPPL1, HUWE1, COPE, BIRC5, SLC2A4RG, PPDPF, NUCB1, PRKCSH, CAPN2, MGAT4B, MSX1, TPSAB1, NCAPD2, HCFC1R1, KRT13, IGFBP6, HOMER3, AGPAT1, PSMD3, IGFBP5, KRT19, LTF, CBS, ADAM28,
RCN1, GALNT12, SDC1, CCDC85B, DNPH1, FASN, LY6E, KMO, KDELR1, PDGFC, CFD, BAZ1B, GGA2, LIG1, TMED9, NOTCH3, CELSR1, FUT1, RRBP1, IGFBP3, KRT15, PHKA1, SLC25A11, PDAP1, SHMT2,
PRTN3, CYBA, ZDHHC4, PCBP4, TNNT1, NETO2, PIR, FAT1, TFF1, ATP5F1D, LMNB2, CLTB, HSPG2, AHNAK, PTGS2, EMP3, PLEKHJ1, EVA1B, TMEM259, NAXD, CA12, DNAJC7, INTS1, IGFBP4, FKBP4,
BAG1, S100A9, MSMB, IFT122, GANAB, ALDOA, PSMC3, TGFBI, MDK, COMT, SMARCB1, STEAP3, RUVBL1, DNM1, PLP2, FKBP10, CPA3, TNC, S100A8, TP53, ETHE1, IDH2, YKT6, COPS6, JAG2,
ALDH3A1, SCGB1A1, ENO3, EFHD1, HMGA1, FMO3, NUDCD3, MAGED2, TPX2, SNRPA, NEBL, WNT5B, UCP2, RAB13, ACADVL, S100P, VCP, BSCL2, PTMS, PI4KA, PRPF8, ZYX, EHBP1L1, HSPB1, MRPL23,
AQP3, NOL3, KRT18, RNASE1, AZU1, CALR, ALCAM, VOPP1, EIF5A, G6PD, FLNA, ANXA6, PYCR1, PCK2, RETREG1, PTPA, TAPBP, TCIRG1, SLC47A1, MET, RPA2, SECTM1, PDE8B, NTS, DGKZ,
ESPL1, CLU, ZSCAN18, PITX1, PSAP, ELANE, SDF4, FCER1A, ENPEP, FXYD5, ECI1, DDX56, EEF1A2, FBN2, NXN, GTF2H4, POR, LPAR2, P4HB, PGLS, CDC20, PDIA4, OBSL1, NELL2, CST3,
PBX1, PACSIN3, COL18A1, SPAG7, OGDH, SLC25A1, CAPNS1, MBOAT7, ADRM1, FKBP9, FOXM1, USP11, FCGRT, NME4, MYL6B, SFMBT1, FLOT2, CHST2, ID1, IGFBP2, CPSF1, TOR3A, PLXNB2, TGM2, COL9A3,
ISYNA1, WDR13, RXRA, MZT2A, TFF3, ACP2, PRAME, TLN1, TWF2, CTDNEP1, CABIN1, TNFSF10, SHC1, U2AF1, LGR5, SDF2L1

Down-regulated or lower (247):
ACSL1, SLC39A14, IER5, TSLIG3A, PLEKHM1, PTPRE, AHR, MFHAS1, ZNF706, BCL10, MYC, RAP1A, PDGFRA, NAA50, SLC25A46, EIF2AK3, PPM1B, SMC3, CLDN10, KHDRBS3, KCNK1, KRAS, THBS2, SEH1L, KDM3A,
CD55, SPINK2, ALDH1A3, PCNA, IER3, SPAG9, SGCE, CSGALNACT2, FABP4, IL1RAP, HSPH1, NR4A1, SUCO, ZZZ3, HECA, XPO7, JMJD1C, MAP1LC3B, ATP6V1G1, PDZRN3, B3GNT2, NEDD9, TRIB1, SLC19A2, TSPYL5,
BCAS2, PFKFB3, ARMCX1, SERINC5, MCL1, WDR47, DNAJC6, TSC22D2, SHOC2, OXR1, EGR2, CRYBG1, CXCL8, RORA, MARCKS, GOLPH3, LAMC2, CLDND1, PPM1A, MMD, RBP4, GFPT2, E2F3, IFRD1, PSMG2,
SYNJ2, CHORDC1, GATA6, LY96, FBXO34, LBH, GEM, NRBF2, PUM2, THBS1, GAP43, MOAP1, GMNN, RGS2, SORL1, MAPK1IP1L, ACBD3, EEF1E1, CDH11, MPC1, ZNF267, ENC1, LUM, CCN2, CRISPLD2,
EIF1AX, LAMTOR3, SNRPG, CBLB, DCN, CYP51A1, EGR1, EDNRB, ISCA1, RDH11, KLF10, SIAH1, SLC38A2, CCNG2, GOLT1B, JUNB, PHLDA2, DPYSL3, RAD21, TNFAIP3, EGR3, CHIC2, TRAM1, PHLDA1, HOPX,
TM4SF1, FAM3C, SGMS1, C7, LMCD1, VCAM1, CTSK, PPP4R1, SNAI2, TBPL1, TUFT1, COL11A1, NEK7, AZIN1, ADGRL2, HMGCS1, SMURF2, TBC1D4, CMC2, IMPA1, HOXC6, SELENOP, DAAM1, USP1, MYL12B,
TRIB2, MOB4, STK17A, HERPUD1, IRS1, PANK3, ACTR2, FZD6, CRISP3, RAB1A, DNAJB1, LYPLA1, DPYSL2, CHSY1, RIOX2, C1D, HSPA6, SPINK1, TIAM1, HSPA1A, MAPK6, CKS2, POLR2K, SCML1, MAP4K3,
SC5D, SMC1A, AP5M1, CDH2, TFB2M, ATP8A1, LAT2, PLAU, HIF1A, YTHDF3, PLXNC1, KLHL24, UBE2N, SRGN, TUBB2A, PTX3, F2RL1, PDP1, DACT1, DUSP6, ATMIN, TTR, DMTF1, PCLAF, UBE2D1,
DEFB1, MSH6, CALD1, PCK1, JMJD6, PELI1, NAMPT, KCTD12, TDG, SECISBP2L, SPIN1, CCN1, HADHB, TCIM, VEZF1, JAG1, GLS, RPS6KA3, RNF11, RSRP1, WASL, TFRC, MSMO1, DENR, G3BP1,
SMNDC1, SLC25A32, BICD1, UGCG, SGPL1, ZBTB11, DUSP5, UBE2B, GCH1, MEX3C, DDX5, HIPK1, SAMD4A, CHD1, OAT, RABGGTB, VAPA, DUSP7, ATP2B1, CDC42EP3, DPYD, MGAT2
